# GENES_CORRELATED_WITH_HDAC1_DEPENDENCY

Organism: Homo sapiens
Source: MSigDB 2026.2.Hs, computational perturbation signatures

Genes correlated with the sensitivity to CRISPR knockdown of gene HDAC1. The procedure to generate this gene set is as follows: we began by generating a CRISPR sensitivity vector using the negative relative cell viability readouts from the DepMap CRISPR screen (release 25Q3, Broad Institute) for gene HDAC1. We aligned this dependency data with DepMap global mRNA expression data (CCLE mRNA, release 25Q3), retaining only the 1,106 cell lines present in both datasets. The overlapping samples were randomly partitioned into a Training Set (66%) and a Test Set (34%). Using an information-theoretic association metric, we quantified the association between the CRISPR dependency target and the mRNA expression of every gene in the training set. This process ranked genes based on how closely their expression aligned with the specific gene HDAC1 CRISPR dependency. Subsequently, we performed a gene set optimization procedure. Using varying numbers of the top-ranked genes we constructed candidate gene signatures. We then computed the association of their ssGSEA-derived enrichment scores against the CRISPR target, and identified the gene set size that maximized the association score in the training data. This procedure defined the final genetic perturbation-based gene set for gene HDAC1. Finally, we validated the gene set against the target in the test set to ensure it exceeded a minimum association threshold (0.20).

Members (25):
ZNF490 GATAD2B TOR3A E2F2 ISG20L2 EIF2S3B UBIAD1 RBBP5 SHOC2 SLC25A33 PRUNE1 RBBP4 CNOT6L ASB8 INPP5B ATF5 PRPF38A RPRD2 CDV3 ELAVL1 HAX1 ZNF639 TCEANC YARS1 NFATC3
